CRCGN017_MCF10A.WT.HP_24H:L12
Homo sapiens, Harmonizome dataset Carcinogenome Chemical Perturbation Carcinogenicity Signatures

isoprene 11.09 um perturbation at 24 h in MCF10A.WT.HP (Carcinogenome)

Set type: small molecule perturbation
Association: gene-small molecule perturbation associations by differential expression of gene following small molecule perturbation
Measurement: gene expression by L1000 assay

Increased expression (20):
PTGS2, TBX2, WIF1, PLS1, AXIN1, GPATCH8, IKBKB, SQOR, UGDH, PLAT, SLC25A13, MOK, OLFML2B, MYBL2, FZD7, LHFPL6, CTSG, SLC75A1, HBB, PARP1

Decreased expression (29):
GDF15 PCCB TRAPPC3 NT5DC2 HSPD1 DCK VDAC1 LYPLA1 SLC5A6 ACAA1 MT-ND5 BAAT MRPS15 SLC12A7 COQ10B PSMG1 MRPL15 ITIH2 SLC12A6 SERPINA10 TM4SF4 RNF128 COL8A2 WASHC4 CFHR2
ZMYM6 NAXD GIMAP4 CD53
